Pioglitazone_NCI-H2347
Homo sapiens, Harmonizome dataset Tahoe Therapeutics Tahoe 100M Perturbation Atlas

Pioglitazone perturbation in NCI-H2347 cell line (Tahoe Therapeutics)

Set type: drug perturbation
Association: gene-drug perturbation associations by differential expression of gene following drug perturbation
Measurement: gene expression by RNA-seq

Increased expression (100):
HSP90B1 DSCAM FN1 FNDC3B ASPH ITGA2 CANX SAMD4A HNRNPU NPM1 HSPA5 MYH9 CALR HNRNPA2B1 MYO6 EXT1 TRIO HSP90AB1 LIMCH1 AKAP13 TM4SF1 GBE1 PTK2 ZSWIM6 ANXA2
AHNAK FAM13A ELL2 GOLGA4 APLP2 FLNB HNRNPH1 SPAG9 LPP KDM3A RCOR1 ALCAM HNRNPA1 LAMC2 CTNNA1 PDLIM5 LMO7 IQGAP1 UBE2H GRB10 KMT2E ERBIN EIF1 PLEC ARID4B
HMGB2 P4HA1 HNRNPC PPARD SEC23A FHIP1A YWHAZ MARCHF6 DTNA CALM2 ABTB2 PPP1R15A DYRK1A GFPT1 CTNND1 USP9X PLOD2 VCL ANXA1 KDM6A TPT1 GPBP1 MACF1 DUSP10 CSNK1A1
NIPBL SMAD3 CTBP2 ERRFI1 SPTBN1 RAD21 CD109 AFF1 RBM39 TMF1 SH3KBP1 YTHDC1 EEF1A1 LAMB3 LDHA MYO1E SMURF1 EFNA5 MYO5B COPA ZFAND3 ARHGAP5 ITCH FNIP1 HELZ

Decreased expression (100):
GAPDH, POTEF, ACTG1, FTL, HMGA1, TMSB10, ZFP36L1, RPL35A, RPLP1, MT2A, FTH1, ISG15, IFI27, PPDPF, FOSL1, RPS6, RPS19, RPLP2, RPL28, RPS8, RPS23, RPL9, S100A6, IFITM3, RPS14,
RPL8, NDRG1, CCND1, PHLDA1, PFN1, HMGB1, S100A10, LOC112694756, YBX1, RPL36, RPL32, SH3BGRL3, MARCKS, UQCRB, S100A11, LY6E, HSPB1, MUC1, HSP90AA1, CCNL1, EGR1, IFI16, FHIT, S100A9, COX7C,
PLP2, RPL30, TAPBP, RPL34, CALM1, RPS25, IFI6, CLDN4, RACK1, TXNRD1, RPS5, RPL19, RPL37, MRPS6, SEMA3B, SLC34A2, SYT1, RPL35, RPS15, RPS20, LGALS1, RPL37A, SFTPA1, IER3, GPX1,
CST3, EDIL3, RPL17-C18orf32, VDAC1, IFITM1, NPC2, GPX4, ICAM1, TUBB4B, VPS72, KCNQ5, BSG, S100A4, TUBA1B, RHOF, SACK1A, NFKBIA, SLC25A5, FOXP1, RPS17, RHOBTB3, RPS11, ATP5F1E, RPL27, RPL23A
